Gene set: LJP005 MCF7 24H-neratinib-10
Species: Homo sapiens
Database: Enrichr library LINCS L1000 Chem Pert
Set type: genes differentially expressed after treatment with a drug or compound
Resource: https://clue.io/

Up-regulated or higher (23):
- S100A6 (S100 calcium binding protein A6)
- DUSP1 (dual specificity phosphatase 1)
- SELENOP (selenoprotein P)
- FXYD2 (FXYD domain containing ion transport regulator 2)
- ADM (adrenomedullin)
- PEG3 (paternally expressed 3)
- TSKU (tsukushi, small leucine rich proteoglycan)
- NUPR1 (nuclear protein 1, transcriptional regulator)
- VAT1 (vesicle amine transport 1)
- HSPB8 (heat shock protein family B (small) member 8)
- RRAGC (Ras related GTP binding C)
- SOX9 (SRY-box transcription factor 9)
- BLVRB (biliverdin reductase B)
- SAT1 (spermidine/spermine N1-acetyltransferase 1)
- DKK1 (dickkopf Wnt signaling pathway inhibitor 1)
- DEFB1 (defensin beta 1)
- DUSP3 (dual specificity phosphatase 3)
- LIMCH1 (LIM and calponin homology domains 1)
- NDRG1 (N-myc downstream regulated 1)
- SFN (stratifin)
- HSPA1A (heat shock protein family A (Hsp70) member 1A)
- MVP (major vault protein)
- HMOX1 (heme oxygenase 1)

Down-regulated or lower (34):
- AGPAT5 (1-acylglycerol-3-phosphate O-acyltransferase 5)
- ATP1B1 (ATPase Na+/K+ transporting subunit beta 1)
- BRCA1 (BRCA1 DNA repair associated)
- BTG2 (BTG anti-proliferation factor 2)
- CCND2 (cyclin D2)
- CCNE2 (cyclin E2)
- CDC6 (cell division cycle 6)
- DEPTOR (DEP domain containing MTOR interacting protein)
- EGR1 (early growth response 1)
- EGR3 (early growth response 3)
- EPB41L2 (erythrocyte membrane protein band 4.1 like 2)
- ESR1 (estrogen receptor 1)
- EVL (Enah/Vasp-like)
- GLA (galactosidase alpha)
- HLA-DQA1 (major histocompatibility complex, class II, DQ alpha 1)
- HPGD (15-hydroxyprostaglandin dehydrogenase)
- INPP4B (inositol polyphosphate-4-phosphatase type II B)
- ITK (IL2 inducible T cell kinase)
- LOXL1 (lysyl oxidase like 1)
- LUM (lumican)
- LYPLA1 (lysophospholipase 1)
- MREG (melanoregulin)
- NAT1 (N-acetyltransferase 1)
- NR2F2 (nuclear receptor subfamily 2 group F member 2)
- PLAT (plasminogen activator, tissue type)
- PRKCH (protein kinase C eta)
- PTGER4 (prostaglandin E receptor 4)
- RRM2 (ribonucleotide reductase regulatory subunit M2)
- SEMA3C (semaphorin 3C)
- SERPINE2 (serpin family E member 2)
- SLC39A6 (solute carrier family 39 member 6)
- THBS1 (thrombospondin 1)
- TNFSF10 (TNF superfamily member 10)
- TSPAN13 (tetraspanin 13)
